# VN1R4 knockdown 96h PC3

Organism: Homo sapiens
Source: Enrichr library L1000 Kinase and GPCR Perturbations
Set type: genes differentially expressed after knockdown, knockout, mutation or overexpression of the named gene
Resource: https://clue.io/

Up-regulated or higher (300):
RACK1 RBM12B-AS1 FBXW4P1 EPHA5 FMO5 RFX1 TXNIP CACNG1 SCN8A RPGR SOCS2 FSCN2 MAPK7 STAM2 ZBTB7A ZFP36 TDRKH IFNA6 MGA RIF1 PAPPA2 CYP2C9 ZNF668 BCKDK AVPR1A
PPP1R37 COL8A1 NPHP1 TM4SF5 TMEM41B FAM89B NAA80 CDIP1 PPIL6 REEP2 BCL2L13 MLST8 NFKB2 APBB1 DDX27 ELL LMO4 B9D1 AVPR2 ZNF589 DYNC1I2 ASMTL-AS1 OR2F2 ARHGAP44 BET1
RAPGEF4 TLL2 INHA YJU2B SOCS3 CD93 MLH3 SOX4 TBX6 CD33 CTNNA1 TRPV5 GTPBP1 VIL1 ATXN7 XCR1 MTHFR SAMD4B ZNF274 RBBP5 POFUT2 KRTAP2-4 ST8SIA3 PRKG1 C1QL1
TRAPPC6A GNRH2 HRH3 CANT1 OR11A1 NOC3L C10orf95 ABL1 BPI GPR25 NEUROD2 KRT12 MRPL4 FASTK AHCTF1 GHRHR BFSP2 SPINT3 PPP1R2C PCDHA6 OPRD1 SSX2IP OMP MAMLD1 LRP2BP
CFAP46 CTDSPL DCAKD SLC1A7 SPAM1 NDUFA2 OR3A3 MGAT1 NEU3 AMBP TAOK2 GBX1 MAD1L1 ZNF358 BAZ2B MAU2 INTS1 H1-1 CACNA1G ZNF768 CUL9 SLC9A7 TUBG2 DMPK DENND4B
AICDA DRD4 NUBP2 BRF2 NEK11 LAMTOR5 LOC100128640 DMAC2L ACSBG1 GRIN2D CEP41 PTPRS FAM90A1 SNX1 TRABD RNF40 DNTTIP2 PPRC1 YBX3 P2RY4 GAGE1 SNX13 PRRG2 POLL CD80
KCNA4 ECH1 ADRA1D OR10C1 APIP CLDN9 DRD1 H2BC14 TP53BP1 RNF7 TRPC1 TM4SF4 TBC1D8 SHFL LZTS1 KLK13 TECTA HEXA RFX2 PRMT8 ALDH1B1 TOP6BL IGFBP7 PFKFB2 UTP25
SNX5 ATG3 NDUFAF5 CBLB ERCC1 GOLGA2P5 EPB41L4A-DT SLC4A10 CROCCP3 SERINC3 MICAL2 UCN NCF4 LOC100130741 PITPNM1 ZFTRAF1 KIAA0753 RRP8 TMPRSS6 RFX3 ALOXE3 MTMR10 OBSCN TRAPPC9 DENND2D
BBX MYO9B CHEK2 GH1 CUEDC2 PIGC MSRB2 HTR4 GRM1 NIPBL MMS19 TRAF2 PGLYRP1 CYREN PYGM CHST3 TMEM8B DGKQ ZNF688 AHCYL2 MGC13053 CRYGC RRS1 GARNL3 ZNF646
HTR7P1 KIAA1661 ZNF157 NUDT7 CORO1A ZNF639 FBP2 PTPN21 DGCR2 CXCL2 DMWD CYRIB TULP1 ATP4A MAP2K7 FUBP1 PPP2R3A ILF3 DDO LINC00588 SLC13A2 MUC3A MAFK NCS1 SLC4A5
E2F4 DECR2 NCSTN MAGEC3 MYO19 TNXB BMP10 BLCAP SPATA1 CSDC2 FN3K H4C7 TAF6 PVR SLC9A3 SLIT1 NKX2-5 CHTOP AGFG1 DLGAP1 HS1BP3 TMEM161A CBX8 AFDN PPP2R2D
ARHGEF12 CTAGE11P FAAP100 SLC12A5 PTGIR HOXA5 H3C8 SSX7 E2F2 PNP PPY2P MEF2D SYDE1 CAPN15 ZNF771 HCG9 HDAC7 ABCD1 OTOF MAPKAPK5 PRKCE PCDHGA11 PROC CYP46A1 LOC157562

Down-regulated or lower (300):
AANAT ACACB ACRV1 ADAM22 ADCY1 AGL AKAP6 AKIRIN1 ALG12 ANKS1B ANO1 ANXA3 ARF6 ARHGEF15 ARL2BP ARRB1 ASCC3 ASCL1 ATMIN ATRAID BAD BCORL1 BECN1 BIRC5 BRCA1
C16orf95 C1orf21 C9orf78 CAB39 CADPS CAMK2G CAPZA1 CCDC134 CCDC86 CCDC87 CD8B CDK4 CELF3 CENPE CEP350 CEP43 CEP76 CHFR CKLF CNOT1 CNOT9 CNTLN COL18A1 CPEB3 CSNK1G2
CTNNA2 CTNNB1 CUL3 CYLC2 CYP1A2 CYP26B1 CYP2U1 CYP4A22 DCAF1 DCLK2 DENND4C DEPTOR DHODH DHX29 DICER1 DMTN DOP1B DUSP3 EDIL3 EFCAB14 EIF4B EMC1 ENOPH1 ENTPD2 ENTPD5
EPB41L4B ERLIN2 EXOSC2 FAM162A FANCI FBXO21 FBXO41 FOXD2 FPGS FSCN3 FTCD GABRA3 GABRA6 GDAP1 GDAP2 GFOD2 GIN1 GLI2 GMCL1 GNPDA1 GP6 GPR107 GPR75 GRIN2B GRN
GSTT2 GTF2F2 GUCA1B HADH HAUS5 HEATR1 HECW1 HEXB HIP1R HLCS HNRNPA0 HOXB13 HOXD11 HS3ST1 HSD17B3 HSP90AA1 HSPA4L IARS2 IFNA17 IGFBP2 IGHG1 IGKV1D-8 IGSF3 ITGAE IZUMO4
JADE1 JAK3 JAM3 JPT2 KANK3 KBTBD4 KCNJ14 KDM4C KIF13A KIF15 KIF25 KIF5A KLHL28 KRT3 KRT36 KRT37 KRT84 LAMTOR2 LCAT LDAH LDB2 LIAS LIG4 LOC79015 LRRC41
LSG1 LYRM1 MAGT1 MAN1A2 MAP3K9 MATR3 MAZ MC2R MCTP2 MEOX2 MIEF1 MLEC MORC3 MPP3 MTCL2 MTDH MTHFD1 MTIF2 MTNR1A MYOD1 N4BP3 NAV2 NAV3 NDRG4 NEUROD6
NHEJ1 NR6A1 NUDCD3 NUDT15 NUP37 ODAM OMG OR7A5 ORC5 P2RY1 PAK1 PAK4 PAN2 PARP1 PEX12 PGBD5 PIN1 PINK1 PIP5K1A PISD PLAAT4 PLAC4 PNMA2 POLR2C PPIG
PPM1G PPP2R5D PPP2R5E PRC1 PRKACG PRSS23 PSG2 PTGER4 PTPA PTPN11 RAB5C RABIF RAD17 RFC5 RNF11 RNF126P1 RNF13 RNFT1 RNMT RPP30 RPS20 RSU1 S100PBP SAMD14 SAP18
SAYSD1 SCAND2P SCAPER SCRN3 SENP5 SERP1 SGPP1 SH3BP5 SH3YL1 SIX2 SLC17A2 SLC18A1 SLC25A31 SLC35A1 SLC39A9 SLC4A1AP SLC4A8 SLC5A5 SLC7A6 SLCO1B1 SLCO2A1 SMAD6 SMARCA2 SMG6 SNRNP27
SNRPE SNX6 SPATA2 SPATA2L SPCS3 SPRING1 SRSF2 SS18L1 STAT2 SYT2 TACSTD2 TAS2R16 TBC1D19 TBR1 TCEAL1 TCP11 TERF2IP THAP10 TIMELESS TLL1 TM2D1 TMEM160 TMEM208 TMEM40 TMPRSS11D
TOR1AIP1 TRA2B TSC1 TSC22D2 TSFM TSPAN4 TUBA8 UBQLN3 ULBP2 UNKL UPF3A WASHC3 WDR37 WNT4 YY1 ZDHHC17 ZFP30 ZHX3 ZKSCAN1 ZMAT5 ZMIZ2 ZNF510 ZNF613 ZNF79 ZNF8
